# NS-398-6897

Organism: Homo sapiens
Source: Harmonizome dataset CMAP Signatures of Differentially Expressed Genes for Small Molecules
Set type: small molecule perturbation
Association: gene-small molecule associations by differential expression of gene following small molecule perturbation
Measurement: gene expression by microarray

Increased expression (99):
- CENPI (centromere protein I)
- MAPK11 (mitogen-activated protein kinase 11)
- RPS3A (ribosomal protein S3A)
- ATP7A (ATPase copper transporting alpha)
- ADAM15 (ADAM metallopeptidase domain 15)
- DCAF15 (DDB1 and CUL4 associated factor 15)
- ANK3 (ankyrin 3)
- RPAP1 (RNA polymerase II associated protein 1)
- BST2 (bone marrow stromal cell antigen 2)
- DNAJB12 (DnaJ heat shock protein family (Hsp40) member B12)
- ARHGAP35 (Rho GTPase activating protein 35)
- RPRM (reprimo, TP53 dependent G2 arrest mediator homolog)
- MTNAP1 (mitochondrial nucleoid associated protein 1)
- TWF2 (twinfilin actin binding protein 2)
- MATCAP2 (microtubule associated tyrosine carboxypeptidase 2)
- GNA13 (G protein subunit alpha 13)
- TBC1D4 (TBC1 domain family member 4)
- STK16 (serine/threonine kinase 16)
- ITPK1 (inositol-tetrakisphosphate 1-kinase)
- LSM4 (LSM4 homolog, U6 small nuclear RNA and mRNA degradation associated)
- ERO1A (endoplasmic reticulum oxidoreductase 1 alpha)
- DGCR11 (DiGeorge syndrome critical region gene 11)
- H1-4 (H1.4 linker histone, cluster member)
- ING1 (inhibitor of growth family member 1)
- WDR59 (WD repeat domain 59)
- MCM3AP (minichromosome maintenance complex component 3 associated protein)
- NFYA (nuclear transcription factor Y subunit alpha)
- SPIDR (scaffold protein involved in DNA repair)
- GABPA (GA binding protein transcription factor subunit alpha)
- ERMAP (erythroblast membrane associated protein (Scianna blood group))
- MAP2K3 (mitogen-activated protein kinase kinase 3)
- NR2F6 (nuclear receptor subfamily 2 group F member 6)
- GNL3L (G protein nucleolar 3 like)
- TOP6BL (TOP6B like initiator of meiotic double strand breaks)
- APLP2 (amyloid beta precursor like protein 2)
- RECQL5 (RecQ like helicase 5)
- MBTPS2 (membrane bound transcription factor peptidase, site 2)
- COPS8 (COP9 signalosome subunit 8)
- EPHB2 (EPH receptor B2)
- GOSR2 (golgi SNAP receptor complex member 2)
- C2CD2 (C2 calcium dependent domain containing 2)
- DXO (decapping exoribonuclease)
- TFDP2 (transcription factor Dp-2)
- STAT5B (signal transducer and activator of transcription 5B)
- PAX5 (paired box 5)
- CCHCR1 (coiled-coil alpha-helical rod protein 1)
- BTRC (beta-transducin repeat containing E3 ubiquitin protein ligase)
- BAZ2A (bromodomain adjacent to zinc finger domain 2A)
- METTL8 (methyltransferase 8, tRNA N3-cytidine)
- PPP1R7 (protein phosphatase 1 regulatory subunit 7)
- SLC4A7 (solute carrier family 4 member 7)
- CDK19 (cyclin dependent kinase 19)
- RABEP1 (rabaptin, RAB GTPase binding effector protein 1)
- ALMS1 (ALMS1 centrosome and basal body associated protein)
- MGAT2 (alpha-1,6-mannosyl-glycoprotein 2-beta-N-acetylglucosaminyltransferase)
- ZNF34 (zinc finger protein 34)
- IFT38 (intraflagellar transport 38)
- LOC647070
- TRAIP (TRAF interacting protein)
- CHMP1B (charged multivesicular body protein 1B)
- RGS12 (regulator of G protein signaling 12)
- QTMAN (queuosine-tRNA mannosyltransferase)
- BPHL (biphenyl hydrolase like)
- REST (RE1 silencing transcription factor)
- CLASP2 (cytoplasmic linker associated protein 2)
- DENND2B (DENN domain containing 2B)
- MLLT10 (MLLT10 histone lysine methyltransferase DOT1L cofactor)
- STK24 (serine/threonine kinase 24)
- TMED2 (transmembrane p24 trafficking protein 2)
- PELI1 (pellino E3 ubiquitin protein ligase 1)
- CACYBP (calcyclin binding protein)
- NUP62CL (nucleoporin 62 C-terminal like)
- MIIP (migration and invasion inhibitory protein)
- SLC48A1 (solute carrier family 48 member 1)
- HOXA4 (homeobox A4)
- PACS1 (phosphofurin acidic cluster sorting protein 1)
- C14orf93 (chromosome 14 open reading frame 93)
- THNSL1 (threonine synthase like 1)
- SLC35A2 (solute carrier family 35 member A2)
- STAG3L4 (STAG3 cohesin complex component like 4 (pseudogene))
- BAGE (B melanoma antigen)
- INPP4A (inositol polyphosphate-4-phosphatase type I A)
- SCAPER (S-phase cyclin A associated protein in the ER)
- GTF2I (general transcription factor IIi)
- SCN1B (sodium voltage-gated channel beta subunit 1)
- WWOX (WW domain containing oxidoreductase)
- KCNJ3 (potassium inwardly rectifying channel subfamily J member 3)
- MMP17 (matrix metallopeptidase 17)
- SOCS2 (suppressor of cytokine signaling 2)
- CCDC69 (coiled-coil domain containing 69)
- ZER1 (zyg-11 related cell cycle regulator)
- COPA (coat protein complex I subunit alpha)
- TUBGCP5 (tubulin gamma complex component 5)
- LYPD1 (LY6/PLAUR domain containing 1)
- NEK9 (NIMA related kinase 9)
- BAZ1B (bromodomain adjacent to zinc finger domain 1B)
- CD44 (CD44 molecule (IN blood group))
- NUMA1 (nuclear mitotic apparatus protein 1)
- IFITM1 (interferon induced transmembrane protein 1)

Decreased expression (99):
STEEP1, ZNF862, TRIOBP, ATG2A, PADI1, KCNF1, PGP, OPA3, NKRF, HYAL1, TCTA, MICAL1, VIPR1, ZDHHC14, MAP3K14, RNF121, EPHB6, DZANK1, ULBP2, CLGN, CNR2, TRPM8, ZBTB22, KLF13, MGC12488,
TRAF2, KLHL28, VPS33A, HOXB2, PLCD1, PTPRM, SIX1, RAB11FIP5, CRLF1, SLC26A2, DBF4B, SLC34A2, FAM131A, GBP2, CYP26A1, HSD17B1, PREX2, CRELD1, ARRB1, TGFB3, SND1-IT1, GPR19, SMYD5, SRD5A3, LRIG1,
WDCP, H2AC11, NLRX1, ZDHHC18, SLC26A6, STRA6, MICOS10P1, OGFRL1, IP6K1, TRMU, MVP, GNG7, PORCN, PARP16, PRKRIP1, ANKHD1, KLHL25, RFTN1, IQSEC2, GPR68, FRS2, FRMPD1, SPON2, GADD45G, PPT2,
KDM5C, SCNN1B, PTDSS2, AXIN1, RIN2, C1orf54, CRYBB2P1, ATP8B2, BCL11B, FBXO46, SPAG7, ALKBH4, USP19, ABCB9, MYO19, DHODH, ZNF675, KREMEN2, GTF3C5, SUPT5H, HNRNPA3P1, DMTN, TMEM53, XAB2
